# MK-886 CID 3651377 human GSE3202 sample 3192

Organism: Homo sapiens
Source: Enrichr library Drug Perturbations from GEO
Set type: genes differentially expressed after treatment with a drug or compound
Resource: http://www.ncbi.nlm.nih.gov/geo/

Up-regulated or higher (182):
RPL23A, ABLIM1, RPS4X, PRDX5, RPS6, RPS24, NDUFA13, RPL12, EPRS1, FTH1, RPL17, ODC1, ASS1, TPT1, EEF1B2, ASNS, HMGA1, FADS1, IGFBP2, RPLP0, NME1-NME2, RPS8, DAZAP1, NOP53, RPLP0P6,
NDUFV1, RPL35, PDLIM1, EEF1A1, HYOU1, ATP6AP1, RPL30, BLCAP, EIF3G, LOC728825, ATP5ME, RPL9, AGPAT1, MTHFD2, DCAF6, TUBB2B, RPS17, RPL27, GDI1, RETREG3, NLRP11, FIBP, SAC3D1, UQCRC1, LBR,
UBA52, RTN3, RPS18, EEF1A1P9, RPL19, RPS11, MKNK2, CCNI, CCT3, RPS28, SETP4, RPL5, FTH1P5, EEF1D, EIF1, ALCAM, MAP2K2, EEF1A2, CEBPB, TUBA1A, DHCR24, RPL27A, NUPR1, BAG6, SF3B5,
RPS13, ARF5, IARS1, EIF3CL, MBD3, RPS19, MEPCE, NDUFB9, CKB, RPS16, RPL36, NPC2, LSM7, TFF3, PTDSS1, PABPC1, BZW2, TNNT1, STARD7, AFG3L2, RPSA, RCN1, NDUFB11, PTMA, TRIB3,
RPL8, ELOB, RPL41, SLC7A5, EIF3L, RPS14P3, IGFBPL1, MT-ND3, RPS27, NME1, NAP1L1, GARS1, RPS5, RPL37A, RPL24, NDUFS6, RPL39, EDF1, RPL38, RPL4, HUWE1, RNF187, RPL7, DYNC2I2, HSP90AA1,
RPL28, SLIRP, RPS9, HMGCS1, DPYSL2, GTF2IP1, RPL32, H1-10, RPS3A, RPLP2, RPL6, GTF3A, ROBO1, RPL13AP6, RPN2, VPS51, STUB1, RPLP1, PSMD2, TPI1, RPS29, MT-ND4, FAU, RPS3, RPS2,
NOMO2, RPS23, RPL13, CLPTM1L, RPS20, SCRN1, ATF4, SHMT2, EEF1G, NSMCE1, EEF2, RPL10A, RPL34, C12orf57, EIF4G2, RPL21, PSMD10, RPL23, CDC25B, BRD3, SLC35B2, RPL13A, FOXM1, XPOT, PPM1G,
PTMAP5, CASC3, ATP6V0E2, ZP3, ANP32B, RPL3, RPS21

Down-regulated or lower (418):
TXN, MPLKIP, CHCHD1, ZWINT, MAPRE1, ARPC3, NDUFAB1, RAN, LOC100507328, ATP5PB, AHSA1, KIFBP, BZW1, CYC1, POMP, OXA1L, PPP1CB, BRIX1, TMEM14A, RTRAF, MIR1244-3, ANXA2, YWHAQ, HNRNPC, NDUFB6,
USP10, TM9SF2, STIP1, CMC2, GET1, PGK1, ATP5MK, GPN3, IPO7, PSMA3, OSTC, OAT, C1D, VDAC3, MRPL42, MRPS7, RBBP7, PTRHD1, UCHL1, MT-ATP6, PSMD14, MRPL15, SELENOS, SBDS, RRM2,
LAMTOR5, MRPS33, ETFA, COCH, TDP2, TXNDC9, ENY2, CCNB1, RPL26L1, CETN3, HSP90AB1, GABARAPL2, MRPL3, SNRPD2, COX6B1, PSMA1, KGD4, SMIM15, ATP5MC1, MCUR1, DDX39A, EBPL, BEX1, ABRACL, ATP6V0B,
SELENOF, LYPLA1, CDK1, YBX1, TMX1, TMCO1, COX7C, WDR82, DDX21, TMSB4X, COX17, NHP2, LSM3, PSMB5, H2BC12L, SRP19, CHMP5, ASF1A, GHITM, VAMP3, COX8A, PSMD8, TOMM20, TMEM126A, COX7B,
TRA2B, MRPL33, CDK2AP1, PPA1, SUB1, SRSF1, RNF138, HAT1, NAE1, DNAJC19, SDHD, PSMG1, YWHAE, CIAO2B, DSTN, HMGB1, ZWILCH, CIAO2A, PSMC3, MAGEA3, MIEN1, SF3B1, SACK1D, CNEP1R1, MT-CO2,
PRDX3, C15orf61, UCHL3, TMEM258, TMA7, EEF1E1, HNRNPA2B1, ANP32E, MLLT11, SRSF2, C12orf75, UBE2S, RAD51AP1, TMSB15A, CNN3, RPL36A, TUBG1, CCT2, SRSF3, NDUFB5, ITGB3BP, TXNDC12, NUP37, SNHG6, GOLGA7,
DYNLL1, SELENOK, DYNC1I2, ASCC3, SNRPG, RNASEK, DPM1, UGT2A2, TPRKB, ARPC1A, MSH2, COMMD8, CKS2, NIPSNAP2, POLR2K, PLP2, PRDX1, ACOT13, TMEM230, ERH, TMEM14C, TMEM14B, MRPL53, H3-3B, LOC100505937,
EIF4A2, C19orf53, WDR12, JTB, POLR2E, PPP2CB, VPS29, TAGLN2, RPA3, TUBB, CYB5A, UBA2, UTP4, CCNG1, HSPA8, ATP1B1, C1QBP, NDUFA6, SGCE, DCK, SNRPF, UQCRH, SELENOT, RPL26, POLR2J,
RPL15, EIF4A3, UBE2C, UTRN, UBE2L3, PCBP1, TCEAL9, ENOPH1, RPL18AP3, GNG5, UBE2E3, MRPL36, NIP7, MIF, SEM1, IFT57, UBE2T, NEDD8, RPS26, RAB1A, DAD1, DBI, B2M, LAPTM4B, NARS2,
NONO, RAB11A, HIGD1A, VBP1, DCTN6, NDUFB3, CFAP20, RBX1, ARL6IP6, ANP32A, SEC31B, ATP5F1C, GGCT, MRPL18, PRDX4, MRPL32, ARL6IP1, EMC2, NETO2, CCNE2, MT-CO1, SMIM26, CHAC2, DNAJB11, LTAP1,
HMGN4, TAF9, CFL2, TRIP13, HMMR, ATP5MG, UBE2N, CALM2, MAD2L1, SERF2, SINHCAF, GTF2A2, PCLAF, CENPA, FYTTD1, SDHAF3, PFN2, UQCR10, ATP5MJ, SRP9, CWC15, NUDT21, TMEM123, MAGEA12, HSPE1,
DEGS1, TMEM126B, DERA, SPCS2P4, DHX15, RPL22, CCT5, WAC-AS1, POLE3, TMED2, ATP5PD, HINT1, H2BC12, DNAJA1, SERINC1, PPIL3, NOL7, PIGP, NIPSNAP3A, HEPACAM2, CDK4, DLD, RAB10, SERBP1, PNP,
SCP2, NUSAP1, BOLA3, HACD3, PBK, ELOC, SRSF7, UQCRC2, UFC1, RHOA, BSG, SF3B6, HMGN1, LOC100510649, CCNC, ACP1, SNRNP27, ARF4, HPRT1, MT-ND2, GCSHP5, MAGOH, HSPD1, BRK1, H2AZ1,
MRPL13, VPS25, TCERG1, CBX1, TUBB2A, ALG8, KPNA2, ILF2, PDCD10, SNRPB, MAGEA6, RPL11, NDUFB4, PAIP2, CD164, NACA, HNRNPF, MED21, MRPS24, RAB5IF, ECHDC1, PTGES3, CENPW, CYCS, HIKESHI,
TUBB4B, PFDN2, DHX40, MAGEF1, TPD52, SUCLA2, LUZP6, GNG4, LDHA, TMBIM6, NOP10, NDUFB2, NPTN, PPP1CC, MOB4, MORF4L1, ZNG1A, MRFAP1L1, PSMD12, NSA2, SLC35B1, DDC, BNIP3, SNX3, CACYBP,
PTS, NAA50, SOD1, PAICS, COX7A2L, CDKN3, TMEM167A, MGST1, MAP1LC3B, NDUFA8, SSBP1, ENO1, NDUFA12, PCNA, MEST, TMPO, PGRMC1, SRSF9, ABT1, C6orf62, ATP6V1G1, PGAM1, HSBP1, TOMM6, TOMM5,
SNHG1, RFC4, SMNDC1, SNRPD1, TSPAN13, EID1, APEX1, EIF2A, PTTG1, OST4, EMC4, IRS4, MDH1, MRPL34, SH3BGRL, COXFA4, GMNN, TRMT5

Study: GSE3202
